EXIFONE
Homo sapiens, PTMsigDB

Category: sites that change under a drug in P100 assays

Proteins with sites that go up (92):
- PTK2 (protein tyrosine kinase 2): S910 up
- BRD4 (bromodomain containing 4): S1051 up
- UBAP2L (ubiquitin associated protein 2 like): S609 up
- MAGED2 (MAGE family member D2): S206 up
- EIF3F (eukaryotic translation initiation factor 3 subunit F): S258 up
- OSBPL10 (oxysterol binding protein like 10): S188 up
- SGO1 (shugoshin 1): S468 up
- ZNF462 (zinc finger protein 462): T1008 up
- H1-2 (H1.2 linker histone, cluster member): S36 up
- MEN1 (menin 1): S492 up
- ACIN1 (apoptotic chromatin condensation inducer 1): S825 up
- RAF1 (Raf-1 proto-oncogene, serine/threonine kinase): S259 up
- TRA2A (transformer 2 alpha homolog): T202 up
- SNX3 (sorting nexin 3): S72 up
- NCBP1 (nuclear cap binding protein subunit 1): S22 up
- RNPS1 (RNA binding protein with serine rich domain 1): S266 up
- MPRIP (myosin phosphatase Rho interacting protein): T542 up
- SBNO1 (strawberry notch homolog 1): S794 up
- AKAP12 (A-kinase anchoring protein 12): S1328 up
- DAB2IP (DAB2 interacting protein): S978 up
- TK1 (thymidine kinase 1): S13 up
- H1-3 (H1.3 linker histone, cluster member): S37 up
- FRYL (FRY like transcription coactivator): S1978 up
- ERC1 (ELKS/RAB6-interacting/CAST family member 1): S21 up
- CENPC (centromere protein C): T130 up
- CTNNB1 (catenin beta 1): S552 up
- PPP1R18 (protein phosphatase 1 regulatory subunit 18): S368 up
- FAM76B (family with sequence similarity 76 member B): S193 up
- TPD52L2 (TPD52 like 2): S166 up
- SH2D3A (SH2 domain containing 3A): S145 up
- RPLP1 (ribosomal protein lateral stalk subunit P1): S104 up
- RPS6KB1 (ribosomal protein S6 kinase B1): S441 up
- SHROOM3 (shroom family member 3): S910 up
- SHROOM4 (shroom family member 4): S664 up
- MBD3 (methyl-CpG binding domain protein 3): S85 up
- EEF2 (eukaryotic translation elongation factor 2): T54 up
- MARCHF7 (membrane associated ring-CH-type finger 7): S13 up
- RTKN (rhotekin): S106 up
- WDR20 (WD repeat domain 20): S491 up
- WDR62 (WD repeat domain 62): S1123 up
- ATAD2 (ATPase family AAA domain containing 2): S41 up
- CDK3 (cyclin dependent kinase 3): Y15 up
- TLE1 (TLE family member 1, transcriptional corepressor): S286 up
- H1-4 (H1.4 linker histone, cluster member): S36 up
- PPP1R14B (protein phosphatase 1 regulatory inhibitor subunit 14B): T143 up
- EIF4G1 (eukaryotic translation initiation factor 4 gamma 1): S1145 up
- RPL30 (ribosomal protein L30): S10 up
- PFKFB2 (6-phosphofructo-2-kinase/fructose-2,6-biphosphatase 2): S466 up
- HUWE1 (HECT, UBA and WWE domain containing E3 ubiquitin protein ligase 1): S1084 up
- PSMA5 (proteasome 20S subunit alpha 5): T55 up
- SSRP1 (structure specific recognition protein 1): Y441 up
- PCNT (pericentrin): S1814 up
- S100A13 (S100 calcium binding protein A13): S32 up
- LMNA (lamin A/C): S404 up
- HP1BP3 (heterochromatin protein 1 binding protein 3): S465 up
- TBC1D4 (TBC1 domain family member 4): S318 up
- KLC2 (kinesin light chain 2): S610 up
- LASP1 (LIM and SH3 protein 1): T68 up
- INO80C (INO80 complex subunit C): S26 up
- SH3GL1 (SH3 domain containing GRB2 like 1, endophilin A2): S288 up
- SLAIN2 (SLAIN family member 2): S366 up
- HSF1 (heat shock transcription factor 1): S363 up
- SMYD2 (SET and MYND domain containing 2): S283 up
- NUCLEOLIN (nucleolin multifunctional protein): S67 up
- KRT75 (keratin 75): S72 up
- USP24 (ubiquitin specific peptidase 24): S1141 up
- DCAF1 (DDB1 and CUL4 associated factor 1): S1000 up
- ATRX (ATRX chromatin remodeler): S316 up
- NCOA3 (nuclear receptor coactivator 3): S857 up
- ROCK2 (Rho associated coiled-coil containing protein kinase 2): S1361 up
- MAP4 (microtubule associated protein 4): S806 up
- BCLAF1 (BCL2 associated transcription factor 1): S268 up
- UNC13D (unc-13 homolog D): S150 up
- ENAH (ENAH actin regulator): S508 up; S508 up
- ARHGEF7 (Rho guanine nucleotide exchange factor 7): S694 up
- RBFOX2 (RNA binding fox-1 homolog 2): T67 up
- NCOA5 (nuclear receptor coactivator 5): S126 up
- CARHSP1 (calcium regulated heat stable protein 1): S30 up
- LAD1 (ladinin 1): S394 up
- ALS2 (alsin Rho guanine nucleotide exchange factor ALS2): S1335 up
- TRMT1L (tRNA methyltransferase 1L): S612 up
- CD2AP (CD2 associated protein): S458 up
- CDK2 (cyclin dependent kinase 2): Y15 up
- PLEC (plectin): T3785 up
- TICRR (TOPBP1 interacting checkpoint and replication regulator): S865 up
- WDR74 (WD repeat domain 74): S361 up
- CDK11B (cyclin dependent kinase 11B): S713 up
- PGM2L1 (phosphoglucomutase 2 like 1): S175 up
- C8orf33 (chromosome 8 open reading frame 33): T19 up
- USP19 (ubiquitin specific peptidase 19): S183 up
- CEP131 (centrosomal protein 131): S78 up
- TERF2IP (TERF2 interacting protein): S203 up

Proteins with sites that go down (63):
- ADD1 (adducin 1): S12 down
- ANP32A (acidic nuclear phosphoprotein 32 family member A): T15 down
- ARHGAP11A (Rho GTPase activating protein 11A): S829 down
- ARHGEF26 (Rho guanine nucleotide exchange factor 26): S80 down
- BAZ1B (bromodomain adjacent to zinc finger domain 1B): S349 down
- BRIP1 (BRCA1 interacting DNA helicase 1): S206 down
- CANX (calnexin): S583 down
- CDK1 (cyclin dependent kinase 1): Y15 down
- CEP128 (centrosomal protein 128): S1008 down
- CLASP2 (cytoplasmic linker associated protein 2): S596 down
- CNOT12 (CCR4-NOT transcription complex subunit 12): S498 down
- CTCF (CCCTC-binding factor): T518 down
- DNTTIP2 (deoxynucleotidyltransferase terminal interacting protein 2): T61 down
- DSTN (destrin, actin depolymerizing factor): S3 down
- EHD2 (EH domain containing 2): S468 down
- ELAVL1 (ELAV like RNA binding protein 1): S202 down
- EML4 (EMAP like 4): S144 down
- FAM110A (family with sequence similarity 110 member A): S7 down
- FOXC2 (forkhead box C2): S219 down
- IFI16 (interferon gamma inducible protein 16): S153 down
- KDM5A (lysine demethylase 5A): S204 down
- LRRC47 (leucine rich repeat containing 47): S431 down
- LRRFIP2 (LRR binding FLII interacting protein 2): S328 down
- MAP2 (microtubule associated protein 2): S1534 down
- MAP3K2 (mitogen-activated protein kinase kinase kinase 2): S153 down
- MAPKAPK5 (MAPK activated protein kinase 5): T368 down
- MCM2 (minichromosome maintenance complex component 2): S13 down
- MRGBP (MRG domain binding protein): S195 down
- MSL2 (MSL complex subunit 2): S345 down
- NAP1L4 (nucleosome assembly protein 1 like 4): S5 down
- NOLC1 (nucleolar and coiled-body phosphoprotein 1): S538 down
- NSD1 (nuclear receptor binding SET domain protein 1): S2471 down
- ORC2 (origin recognition complex subunit 2): T226 down
- P12763: S323 down
- PABIR2 (PABIR family member 2): S50 down
- PARVB (parvin beta): S7 down
- PKP3 (plakophilin 3): S95 down
- PPP1CA (protein phosphatase 1 catalytic subunit alpha): T320 down
- PRMT2IP (PRMT2 interacting protein): S586 down
- PTDSS2 (phosphatidylserine synthase 2): S16 down
- RANBP2 (RAN binding protein 2): S2668 down
- RAPH1 (Ras association (RalGDS/AF-6) and pleckstrin homology domains 1): S1154 down
- RBBP5 (RB binding protein 5, histone lysine methyltransferase complex subunit): S497 down
- RBM15B (RNA binding motif protein 15B): S109 down
- RSF1 (remodeling and spacing factor 1): S570 down
- SH3BP1 (SH3 domain binding protein 1): S262 down
- SPEN (spen family transcriptional repressor): S190 down
- SRRM1 (serine and arginine repetitive matrix 1): S638 down
- SRSF11 (serine and arginine rich splicing factor 11): S449 down
- TBC1D10B (TBC1 domain family member 10B): T148 down
- TCOF1 (treacle ribosome biogenesis factor 1): T310 down
- TNS3 (tensin 3): T632 down; S660 down
- TOP2A (DNA topoisomerase II alpha): S1525 down
- TOP2B (DNA topoisomerase II beta): S1581 down
- TP53BP1 (tumor protein p53 binding protein 1): S1678 down
- TTN (titin): S33614 down
- U2AF2 (U2 small nuclear RNA auxiliary factor 2): S2 down
- USP36 (ubiquitin specific peptidase 36): S614 down
- VCL (vinculin): Y822 down
- WNK1 (WNK lysine deficient protein kinase 1): S2270 down
- XRCC1 (X-ray repair cross complementing 1): S241 down
- ZNF609 (zinc finger protein 609): S1285 down
- ZRSR2 (zinc finger CCCH-type, RNA binding motif and serine/arginine rich 2): S384 down

Proteins with sites that go both ways (5):
- NOP56 (NOP56 ribonucleoprotein): S520 down; S563 up
- LARP1 (La ribonucleoprotein 1, translational regulator): T785 up; S774 up; S1056 down; S143 down
- MKI67 (marker of proliferation Ki-67): S1937 up; T401 up; S1207 down; S357 down
- NUMA1 (nuclear mitotic apparatus protein 1): S1225 up; S1969 up; S2047 up; T2000 down
- SRRM2 (serine/arginine repetitive matrix 2): S1857 up; T2409 up; T2599 down
